Gene set: fursultiamine-6630
Species: Homo sapiens
Database: Harmonizome dataset CMAP Signatures of Differentially Expressed Genes for Small Molecules
Set type: small molecule perturbation
Association: gene-small molecule associations by differential expression of gene following small molecule perturbation
Measurement: gene expression by microarray

Increased expression (100):
ACTG2, ADGRA2, AKAP8L, AMPH, APBB1, ARHGEF38, ASAP3, ATF7IP, ATXN7L1, BCL2, BICD1, BORCS6, BTG2, CCDC9, CEP295, CHI3L1, CHRNB2, COL1A1, CST4, DHODH, DNM3, DRC3, DTNA, EGR4, EYA3,
FABP7, FAM76A, FILIP1L, FLI1, FLVCR2, FOXF1, FPR1, GLB1L, GNAT2, GNL3LP1, GPLD1, GRK3, H3C11, HABP4, HGD, HIP1, HLA-DOA, ID2B, IDS, IL16, ING1, ING2, INPP4A, KANSL1L, KCNS1,
KDM8, KIAA0040, KLF3, LAIR1, LOC390998, LRRN2, MAP2K5, MAX, MDM2, MGC2889, MMP3, MUC6, NCF4, NMT2, NPAS1, NTRK2, PIP5K1A, PRL, QTGAL, RND1, RPL35A, RUNDC3A, RUNX1, RYR2, SBNO1,
SDHD, SH2D3A, SLC34A2, SPIDR, SRSF7, STATH, TBCD, TCP10L3, TGM2, THOC5, TLE4, TOP3B, TPM1, TRA, TRIM10, TRIM29, UAP1L1, VAV2, VNN2, VRTN, ZCCHC14, ZNF24, ZNF280B, ZNF518A, ZNF609

Decreased expression (98):
- HAMP (hepcidin antimicrobial peptide)
- TXK (TXK tyrosine kinase)
- CLDN1 (claudin 1)
- MDFI (MyoD family inhibitor)
- HSPA1L (heat shock protein family A (Hsp70) member 1 like)
- PADI1 (peptidyl arginine deiminase 1)
- STK16 (serine/threonine kinase 16)
- PLD2 (phospholipase D2)
- DDN (dendrin)
- SLC9A1 (solute carrier family 9 member A1)
- LAMC3 (laminin subunit gamma 3)
- HLA-DMA (major histocompatibility complex, class II, DM alpha)
- CHM (CHM Rab escort protein)
- TNFRSF13B (TNF receptor superfamily member 13B)
- FBXW7 (F-box and WD repeat domain containing 7)
- CAPN15 (calpain 15)
- P2RY6 (pyrimidinergic receptor P2Y6)
- CCDC85C (coiled-coil domain containing 85C)
- STARD5 (StAR related lipid transfer domain containing 5)
- IL15RA (interleukin 15 receptor subunit alpha)
- RAP1GAP2 (RAP1 GTPase activating protein 2)
- ALDH2 (aldehyde dehydrogenase 2 family member)
- ZNF286A (zinc finger protein 286A)
- BBS7 (Bardet-Biedl syndrome 7)
- XRCC3 (X-ray repair cross complementing 3)
- TBC1D19 (TBC1 domain family member 19)
- SNAPC2 (small nuclear RNA activating complex polypeptide 2)
- ZNF549 (zinc finger protein 549)
- TMEM212 (transmembrane protein 212)
- CABYR (calcium binding tyrosine phosphorylation regulated)
- CLDN14 (claudin 14)
- NFKBIL1 (NFKB inhibitor like 1)
- FMO4 (flavin containing dimethylaniline monoxygenase 4)
- ZNF141 (zinc finger protein 141)
- FUT1 (fucosyltransferase 1 (H blood group))
- ERN2 (endoplasmic reticulum to nucleus signaling 2)
- SLITRK5 (SLIT and NTRK like family member 5)
- GUCY1B2 (guanylate cyclase 1 soluble subunit beta 2 (pseudogene))
- CPLANE1 (ciliogenesis and planar polarity effector complex subunit 1)
- ARMCX4 (armadillo repeat containing X-linked 4)
- STAG3 (STAG3 cohesin complex component)
- TRPC5 (transient receptor potential cation channel subfamily C member 5)
- CAMKMT (calmodulin-lysine N-methyltransferase)
- CCT6B (chaperonin containing TCP1 subunit 6B)
- BAHCC1 (BAH domain and coiled-coil containing 1)
- HLX (H2.0 like homeobox)
- CA5BP1 (carbonic anhydrase 5B pseudogene 1)
- MTA2 (metastasis associated 1 family member 2)
- ARL14 (ARF like GTPase 14)
- TFAP4 (transcription factor AP-4)
- WDR25 (WD repeat domain 25)
- VNN1 (vanin 1)
- DEAF1 (DEAF1 transcription factor)
- PAIP2B (poly(A) binding protein interacting protein 2B)
- ALG12 (ALG12 alpha-1,6-mannosyltransferase)
- SARS2 (seryl-tRNA synthetase 2, mitochondrial)
- LMCD1 (LIM and cysteine rich domains 1)
- STAG3L4 (STAG3 cohesin complex component like 4 (pseudogene))
- NPM3 (nucleophosmin/nucleoplasmin 3)
- SMCO4 (single-pass membrane protein with coiled-coil domains 4)
- WDR41 (WD repeat domain 41)
- IL4R (interleukin 4 receptor)
- GTF3C5 (general transcription factor IIIC subunit 5)
- MKNK1 (MAPK interacting serine/threonine kinase 1)
- PICK1 (protein interacting with PRKCA 1)
- UBQLN4 (ubiquilin 4)
- FRS3 (fibroblast growth factor receptor substrate 3)
- SERPINB2 (serpin family B member 2)
- PRSS8 (serine protease 8)
- HSD17B8 (hydroxysteroid 17-beta dehydrogenase 8)
- ZNF747 (zinc finger protein 747)
- CRISPLD2 (cysteine rich secretory protein LCCL domain containing 2)
- SELENOP (selenoprotein P)
- TMEM121 (transmembrane protein 121)
- ARHGEF26 (Rho guanine nucleotide exchange factor 26)
- ARHGEF16 (Rho guanine nucleotide exchange factor 16)
- GLS2 (glutaminase 2)
- LNPEP (leucyl and cystinyl aminopeptidase)
- SH2D2A (SH2 domain containing 2A)
- C1R (complement C1r)
- REM1 (RRAD and GEM like GTPase 1)
- BOLA1 (bolA family member 1)
- CNN2 (calponin 2)
- YOD1 (YOD1 deubiquitinase)
- PLEKHO1 (pleckstrin homology domain containing O1)
- ELOVL4 (ELOVL fatty acid elongase 4)
- TRABD (TraB domain containing)
- KRT6A (keratin 6A)
- PLEKHB1 (pleckstrin homology domain containing B1)
- NINJ1 (ninjurin 1)
- ZNF510 (zinc finger protein 510)
- MDM4 (MDM4 regulator of p53)
- B3GNT2 (UDP-GlcNAc:betaGal beta-1,3-N-acetylglucosaminyltransferase 2)
- CYP26B1 (cytochrome P450 family 26 subfamily B member 1)
- DBF4B (DBF4B-CDC7 kinase regulatory subunit)
- PID1 (phosphotyrosine interaction domain containing 1)
- CYBRD1 (cytochrome b reductase 1)
- CTAGE9 (CTAGE family member 9)
